Organism: Homo sapiens
Source: Enrichr library LINCS L1000 Chem Pert
Set type: genes differentially expressed after treatment with a drug or compound
Resource: https://clue.io/

Up-regulated or higher (35):
ABCA5, ABCA6, ANKRA2, ARHGAP35, ATOSB, AURKA, BIRC5, CACNG4, CACNG5, CASKIN2, CAV1, CD81, CDH4, CELA2B, CES2, CLN3, CREBBP, CREBZF, CYSLTR2, DNAJC22, DYNLL1, EIF1B, EP300, FTSJ1, GMPPA,
ILK, KLF3-AS1, LSM14A, NOP14-AS1, NPR2, NPRL3, OPLAH, RENBP, SEC22B, SHTN1

Down-regulated or lower (22):
ADRA1A, AGFG2, AIF1, APAF1, ARHGEF3, BCKDHB, CALCRL, CALM1, CAPZB, DOCK9, FOSL1, FOXG1, HLF, HPN, IL1B, KRAS, LAMC3, PLEKHH3, RAI14, STIP1, TFDP1, TRIB1

Set: CPC008 A375 6H-BRD-K58853583-10.0
